Organism: Homo sapiens
Source: Harmonizome dataset Carcinogenome Chemical Perturbation Carcinogenicity Signatures
Set type: small molecule perturbation
Association: gene-small molecule perturbation associations by differential expression of gene following small molecule perturbation
Measurement: gene expression by L1000 assay

Increased expression (23):
- MLLT11 (MLLT11 transcription factor 7 cofactor)
- NUDT9 (nudix hydrolase 9)
- UBQLN2 (ubiquilin 2)
- ADGRE5 (adhesion G protein-coupled receptor E5)
- CCL2 (C-C motif chemokine ligand 2)
- MAMLD1 (mastermind like domain containing 1)
- VAV3 (vav guanine nucleotide exchange factor 3)
- ABCC5 (ATP binding cassette subfamily C member 5)
- ANO1 (anoctamin 1)
- CASP2 (caspase 2)
- MNAT1 (MNAT1 component of CDK activating kinase)
- CEBPD (CCAAT enhancer binding protein delta)
- LCN2 (lipocalin 2)
- STXBP2 (syntaxin binding protein 2)
- NOSIP (nitric oxide synthase interacting protein)
- GPER1 (G protein-coupled estrogen receptor 1)
- MMP1 (matrix metallopeptidase 1)
- COQ8A (coenzyme Q8A)
- EPHA3 (EPH receptor A3)
- IKZF1 (IKAROS family zinc finger 1)
- ADAM10 (ADAM metallopeptidase domain 10)
- CSK (C-terminal Src kinase)
- BAMBI (BMP and activin membrane bound inhibitor)

Decreased expression (21):
- DNM1L (dynamin 1L)
- PCNA (proliferating cell nuclear antigen)
- TARBP1 (tRNA guanosine 2 -O-methyltransferase TARBP1)
- CNDP2 (carnosine dipeptidase 2)
- PRPF4 (pre-mRNA splicing tri-snRNP complex factor PRPF4)
- YME1L1 (YME1 like 1 ATPase)
- MAP4K4 (mitogen-activated protein kinase kinase kinase kinase 4)
- UBE3C (ubiquitin protein ligase E3C)
- ITGB1BP1 (integrin subunit beta 1 binding protein 1)
- HSPA8 (heat shock protein family A (Hsp70) member 8)
- NGRN (neugrin, neurite outgrowth associated)
- RND1 (Rho family GTPase 1)
- ZNF586 (zinc finger protein 586)
- CASP7 (caspase 7)
- TXNDC9 (thioredoxin domain containing 9)
- TBX2 (T-box transcription factor 2)
- SUPV3L1 (Suv3 like RNA helicase)
- ILF2 (interleukin enhancer binding factor 2)
- CD320 (CD320 molecule)
- FGFR4 (fibroblast growth factor receptor 4)
- POLG2 (DNA polymerase gamma 2, accessory subunit)

Gene list: CRCGN014_HEPG2_3H:C13
UnTrt perturbation at 3 h in HEPG2 (Carcinogenome)
